Gene list: IRAK4
Species: Homo sapiens
Database: Harmonizome dataset CM4AI KOLF21J CRISPRi Gene Perturbation Atlas
Description: interleukin-1 receptor-associated kinase 4. This gene encodes a kinase that activates NF-kappaB in both the Toll-like receptor (TLR) and T-cell receptor (TCR) signaling pathways. The protein is essential for most innate immune responses. Mutations in this gene result in IRAK4 deficiency and recurrent invasive pneumococcal disease. Multiple transcript variants encoding different isoforms have been found for this gene. [provided by RefSeq, Aug 2011] (NCBI Entrez Gene Database, 51135)
Set type: gene perturbation
Association: gene-gene perturbation associations by differential expression of gene A following perturbation of gene B
Measurement: gene expression by RNA-seq

Increased expression (212):
LURAP1L, C1orf226, SIRPB2, GJB3, GJB1, MTTP, MBD3L3, ESX1, RSPO1, NEU4, TM4SF20, HORMAD1, UCN, ZSCAN5B, PPBP, HCRTR1, TNFRSF6B, PRELP, NXPH4, WNT3A, HES7, GYPE, MYCT1, LYNX1, KRT72,
LGALS2, ATP1A4, MYL3, MAS1, NMUR1, HAND1, HES2, CYP4A22, SHE, DLL4, TRIM77, SLC39A5, UBE2U, OR2AJ1, TMEM217, TNS4, ARRDC5, PSCA, OCSTAMP, ERAP2, DRC5, GPR35, ELOVL3, PDF, IFIT1B,
MAGIX, FAM228A, OSTN, NDP, RNF186, GBP4, PHF24, LRRC8C-DT, CFAP276, H1-8, TAFA3, PLPP4, RTL9, GPRASP3, LORICRIN, H2BC1, DLK1, FGFBP1, SAA2, SCN10A, C3orf80, AXDND1, TMEM276-ZFTRAF1, KLHL33, FPR2,
TSSK4, GJA3, TMPRSS11E, GOLGA6L4, PTP4A1, PLB1, BARX2, MS4A13, CCDC121, RASAL3, C6orf118, C1QTNF9, PRRT4, ZIC4, SLC6A18, SAMD5, INSM1, PTGIR, OR4D1, OTC, TNR, GP2, DNAH10, SLC38A8, KCNK2,
CCDC154, EBF3, EBF2, AKR7A3, DES, CIDEA, NYX, WFDC9, C11orf16, SPEF1, MAOB, KIAA1210, COL6A5, LY96, VWA3A, ITGB3, MCCD1, C2CD4B, HTR1B, FIBIN, BASP1, SIGLEC15, B4GALNT1, RANBP3L, CRHBP,
PRSS54, HPGDS, LRRC38, PSMA8, TTC24, PHACTR3, TEX38, ZNF831, GREM1, LRRC26, MEIOB, FOXG1, GOLGA8M, ASCL3, IRX4, WFDC13, C17orf100, MLC1, AMER3, ALOX15B, KLHDC1, C5AR2, BTBD18, CROCC2, OSR1,
GPRC6A, LRRC24, FGF16, PXT1, NLRP14, FUT3, FGF7, STOML2, PLP2, PITRM1, KRT7, CMSS1, MLX, NEK6, INCA1, COL6A3, NCBP1, SERPING1, DIP2A, TMEM50A, GLDN, NOL4L, KCNN1, MED12, CELF2,
DNAJC18, UCK2, DDX43, MAGEB17, HLA-DOA, CRIP2, VPS52, BTG3, ME1, MADD, DIS3L2, RRM2B, RNASEL, POU5F2, C19orf84, MPL, TOGARAM1, RPS6KA4, TEDC1, SUMO4, CLEC19A, ZGLP1, SLA2, SETD4, UBXN2B,
RRAGC, RBM26, CNP, MLH1, SAMD1, SLBP, ZSCAN30, ZNF263, ADSS2, FBXO42, TMEM63C, ZPR1

Decreased expression (127):
- SLC67A1 (solute carrier family 67 member 1)
- ZNF486 (zinc finger protein 486)
- BOLA2B (bolA family member 2B)
- YBX1 (Y-box binding protein 1)
- LYSMD1 (LysM domain containing 1)
- MARCHF5 (membrane associated ring-CH-type finger 5)
- STARD6 (StAR related lipid transfer domain containing 6)
- CBY3 (chibby family member 3)
- ANO3 (anoctamin 3)
- GRIN2C (glutamate ionotropic receptor NMDA type subunit 2C)
- PRDM12 (PR/SET domain 12)
- KIF1C-AS1 (KIF1C antisense RNA 1)
- PLK5 (polo like kinase 5 (inactive))
- ADRA1A (adrenoceptor alpha 1A)
- PTPN4 (protein tyrosine phosphatase non-receptor type 4)
- MFNG (MFNG O-fucosylpeptide 3-beta-N-acetylglucosaminyltransferase)
- FBLN7 (fibulin 7)
- SCNN1G (sodium channel epithelial 1 subunit gamma)
- SMTNL1 (smoothelin like 1)
- ACTL8 (actin like 8)
- CES3 (carboxylesterase 3)
- P2RY8 (P2Y receptor family member 8)
- DNAJC5G (DnaJ heat shock protein family (Hsp40) member C5 gamma)
- RSPH6A (radial spoke head 6 homolog A)
- MBLAC1 (metallo-beta-lactamase domain containing 1)
- H3C13 (H3 clustered histone 13)
- CEP295NL (CEP295 N-terminal like)
- FZD1 (frizzled class receptor 1)
- SEMG1 (semenogelin 1)
- LIF (LIF interleukin 6 family cytokine)
- COL17A1 (collagen type XVII alpha 1 chain)
- DENND2D (DENN domain containing 2D)
- PSD (pleckstrin and Sec7 domain containing)
- KLK7 (kallikrein related peptidase 7)
- BAIAP3 (BAI1 associated protein 3)
- LYL1 (LYL1 basic helix-loop-helix family member)
- IFI35 (interferon induced protein 35)
- SLC9A7 (solute carrier family 9 member A7)
- CELSR3 (cadherin EGF LAG seven-pass G-type receptor 3)
- RBAK (RB associated KRAB zinc finger)
- NPC2 (NPC intracellular cholesterol transporter 2)
- FIGNL1 (fidgetin like 1)
- MGST1 (microsomal glutathione S-transferase 1)
- SMUG1 (single-strand-selective monofunctional uracil-DNA glycosylase 1)
- ZNF707 (zinc finger protein 707)
- AP1AR (adaptor related protein complex 1 associated regulatory protein)
- LRRC45 (leucine rich repeat containing 45)
- SS18L2 (SS18 like 2)
- CSNK1G3 (casein kinase 1 gamma 3)
- DR1 (down-regulator of transcription 1)
- STMN3 (stathmin 3)
- IRAK4 (interleukin 1 receptor associated kinase 4)
- GALNT2 (polypeptide N-acetylgalactosaminyltransferase 2)
- MRPL34 (mitochondrial ribosomal protein L34)
- STX4 (syntaxin 4)
- ANXA5 (annexin A5)
- CAV3 (caveolin 3)
- ATP2C2 (ATPase secretory pathway Ca2+ transporting 2)
- MUC12 (mucin 12, cell surface associated)
- SPDYE2 (speedy/RINGO cell cycle regulator family member E2)
- ADAP2 (ArfGAP with dual PH domains 2)
- EFNB1 (ephrin B1)
- CRACDL (CRACD like)
- PCGF1 (polycomb group ring finger 1)
- POU2F3 (POU class 2 homeobox 3)
- IL7 (interleukin 7)
- CHML (CHM like Rab escort protein)
- PLPPR3 (phospholipid phosphatase related 3)
- SMOC2 (SPARC related modular calcium binding 2)
- DIP2B (DIP2 acetate--CoA ligase B (putative))
- SYT7 (synaptotagmin 7)
- PCBD2 (pterin-4 alpha-carbinolamine dehydratase 2)
- C6orf89 (chromosome 6 open reading frame 89)
- LRRC8A (leucine rich repeat containing 8 VRAC subunit A)
- ARL3 (ARF like GTPase 3)
- HNRNPA2B1 (heterogeneous nuclear ribonucleoprotein A2/B1)
- RPL35A (ribosomal protein L35a)
- HECW2 (HECT, C2 and WW domain containing E3 ubiquitin protein ligase 2)
- USP9X (ubiquitin specific peptidase 9 X-linked)
- USP15 (ubiquitin specific peptidase 15)
- RPS3A (ribosomal protein S3A)
- STAP2 (signal transducing adaptor family member 2)
- TAF12 (TATA-box binding protein associated factor 12)
- BGLAP (bone gamma-carboxyglutamate protein)
- NPM1 (nucleophosmin 1)
- INHBA (inhibin subunit beta A)
- ZNF581 (zinc finger protein 581)
- PON3 (paraoxonase 3)
- EFNA1 (ephrin A1)
- VSTM4 (V-set and transmembrane domain containing 4)
- CASR (calcium sensing receptor)
- C22orf23 (chromosome 22 open reading frame 23)
- NHLH2 (nescient helix-loop-helix 2)
- SYNPO2L (synaptopodin 2 like)
- ADM5 (adrenomedullin 5 (putative))
- XRCC2 (X-ray repair cross complementing 2)
- TMTC3 (transmembrane O-mannosyltransferase targeting cadherins 3)
- SEMA3A (semaphorin 3A)
- PRC1 (protein regulator of cytokinesis 1)
- OPLAH (5-oxoprolinase, ATP-hydrolysing)
- SORCS2 (sortilin related VPS10 domain containing receptor 2)
- BOD1 (biorientation of chromosomes in cell division 1)
- TMEM39A (transmembrane protein 39A)
- AARS1 (alanyl-tRNA synthetase 1)
- MTCH2 (mitochondrial carrier 2)
- PRIMPOL (primase and DNA directed polymerase)
- B3GALT1 (beta-1,3-galactosyltransferase 1)
- NUDT9 (nudix hydrolase 9)
- LENG1 (leukocyte receptor cluster member 1)
- RBFOX1 (RNA binding fox-1 homolog 1)
- PLEKHO2 (pleckstrin homology domain containing O2)
- IPPK (inositol-pentakisphosphate 2-kinase)
- DHX40 (DEAH-box helicase 40)
- LRP10 (LDL receptor related protein 10)
- WASHC3 (WASH complex subunit 3)
- CFAP95 (cilia and flagella associated protein 95)
- CNPY3 (canopy FGF signaling regulator 3)
- POPDC1 (popeye domain cAMP effector 1)
- ARK2C (arkadia (RNF111) C-terminal like ring finger ubiquitin ligase 2C)
- PSMA5 (proteasome 20S subunit alpha 5)
- ATP2B4 (ATPase plasma membrane Ca2+ transporting 4)
- CCDC60 (coiled-coil domain containing 60)
- SAAL1 (serum amyloid A like 1)
- YAE1 (YAE1 maturation factor of ABCE1)
- ATAD1 (ATPase family AAA domain containing 1)
- C19orf53 (chromosome 19 open reading frame 53)
- MAP6D1 (MAP6 domain containing 1)
